Genes Up-Regulated By 0.32 Mg/Kg PDE10A Inhibitor In Striatum Of HdhQ175 Mice GSE89505
Mus musculus, Enrichr library HDSigDB Mouse 2021

Study: GSE89505
Set type: gene signatures collected for Huntington's disease research
Resource: https://www.hdinhd.org/

Genes (57):
Adrb1, Ager, Amigo3, Arl13a, Asb10, Batf3, Blk, Btnl9, Ccdc188, Ccdc198, Ccr3, Cebpe, Cep295nl, Clec9a, Cox7b2, Cyp26a1, Dusp2, Fscn2, Gjb5, Gpr19, H3c15, Hic1, Irs2, Junb, Kcnk7,
Kdf1, Klhl40, Lcn2, Liph, Loxhd1, Lrrc26, Ltb4r2, Magix, Midn, Mir155hg, Npb, Nrn1l, Nrtn, Phlda1, Plin1, Plk3, Pnmt, Prop1, Ptprcap, Qprt, Rab44, Rps13, Sctr, Sertad1, Slc16a8,
Spag6l, Spata2l, Stk40, Stx11, Tas1r2, Vgf, Yjefn3
